Laropiprant
Homo sapiens, Enrichr library LINCS L1000 Chem Pert Consensus Sigs

Set type: genes differentially expressed after treatment with a drug or compound
Resource: https://maayanlab.cloud/sigcom-lincs/#/Download

Up-regulated or higher (247):
ABCA8, ACTG2, ADGRL2, ADH1B, AKAP12, AKR7A2, ANO3, AOC3, APOA1, AREG, ARNT2, ARPP19, ASPM, ATP1A2, ATP6V1D, AURKB, BAALC, BCHE, BCL11A, BPHL, BTG3, C1QA, C1R, C2CD2, C7,
CA2, CALD1, CALML5, CAV1, CAV2, CCL19, CCL5, CCNB1, CD200, CD36, CD40, CD52, CDS1, CENPB, CENPF, CES1, CFD, CHEK2, CHRDL1, CLDN4, CLEC10A, CLEC2B, CNN1, CNN3, COL3A1,
COL6A2, COL6A3, CRYBG1, CS, CSGALNACT1, CSRP2, CTSB, CXCL10, CXCL12, CXCL13, CXCL9, CYBRD1, CYCS, DCN, DES, DIAPH2, DKK3, DNAJA2, DNAJA3, DNTT, DPYSL3, DSE, DTL, DYNLT1, EEF1A2,
EGR3, EIF5A, ELOVL5, EXOSC4, F2RL1, FASN, FBLN1, FGFR2, FHL1, FLNA, FOXF1, FZD1, FZD5, GBP1, GINS1, GJA1, GNAI1, GNPTAB, GOLM1, GPM6B, GREB1, GSTO1, GUCY1A1, HERC5, HLA-DQA1,
HMMR, HNRNPL, HOPX, HPGD, HSD17B6, HSPB8, IARS2, ID4, IFI16, IFITM3, IGF1, IL13RA2, ISG20, JCAD, JCHAIN, KCNN2, KDM5D, KIF14, KLF10, KLK3, LAMP5, LAP3, LEFTY1, LGALS2, LIN28A,
LMO3, LMOD1, LPAR6, LRIF1, LUM, MARCKSL1, MCM2, MCM6, MEIS2, METRN, MMD, MPPED2, MREG, MRPL18, MRPL20, MRPL3, MRS2, MRTFB, MT1G, MT1HL1, MT1M, MTHFD1, MYH11, MYLK, MYRF,
NBL1, NETO2, NID1, NLRP2, NMU, NR2F1, NR4A2, NSMAF, NUP37, NUSAP1, NXN, ODC1, ORC1, PAN2, PCLO, PCNA, PDE8B, PDLIM3, PDZRN3, PEA15, PHF11, PHKA1, PHLDA1, PIGB, PLCB1,
PLK1, PLN, PLPBP, PLPP3, PON2, PPID, PPP1R13B, PRC1, PRDX2, PRDX4, PRPF4, PRR15L, PTGDS, PTGER4, RAD23B, RAPGEFL1, RARRES2, RBM3, RFC2, RGS20, RPS4Y1, RPS6KA2, RRM2, RRS1, S100A8,
S100A9, SCNN1A, SEMA3C, SEMA6A, SERINC5, SERPINE2, SH3BGRL, SLC16A1, SLC31A1, SLC6A8, SMAD1, SMAGP, SMCO4, SNCA, SNRPB, SPARC, SPARCL1, SPON1, SRC, SRGN, SSBP2, SST, STAR, STIMATE, STOM,
TAGLN, TARBP1, TBX3, TCF21, TFDP1, TFPI2, TFRC, TMEM123, TMEM158, TOP2A, TPM4, TSPAN7, USP7, UTP18, VAMP5, WASHC4, WDR7, WFDC1, WT1, WTAP, YME1L1, ZWINT

Down-regulated or lower (242):
AAMDC, ABAT, ABCC5, ACP5, ACSL1, ACTN4, ADRB2, AKR1C1, AKR1C2, ALDH1A1, ALDH1L1, ALDH2, ALDH8A1, AMACR, ANXA3, AOC1, APBB2, APOL1, AQP1, AQP3, ARMCX6, ASCL1, ASRGL1, ASXL1, AZU1,
BAMBI, BASP1, BHMT, BIK, BMP2, BMP4, BMP6, BPIFA1, BRD2, BRD8, BTG2, C2, C2CD5, C4BPA, CAB39, CALCA, CALCB, CAPNS1, CAPRIN2, CARMIL1, CCL18, CCL4, CCNG2, CDK14, CDKN1B,
CEACAM5, CEACAM6, CEMIP, CERK, CFB, CHAC1, CHD7, CHN2, CLASRP, CLC, CLTB, CLU, COBL, COL11A1, COL9A2, COQ8A, CORO2B, CP, CSTB, CTDSPL, CTSE, CTSG, CXCL1, CXCL2, CXCL5,
CYP26B1, CYP27A1, DDAH1, DDB2, DDIT4, DIPK1A, DLC1, DLK1, DNAJC12, DNAJC6, DNM1L, DOK5, DPP6, E2F2, EEF1D, EEIG1, ELOB, EVI5, FAM50B, FEM1C, FGB, FGL1, FXR1, GABRP, GALC,
GATA2, GLYAT, GPX3, GRN, HDAC9, HDC, HIP1R, HLA-B, HMBOX1, HMGCS1, HMOX1, HOXC10, HP, HS3ST1, HS3ST2, HSD17B14, ICAM2, ID2, IFI27, IGFBP1, IL17RB, ING3, INPPL1, IPO13, IRF9,
IRX5, ITGAV, ITGB4, JAG1, JMJD1C, KCTD12, KDELR3, KRAS, LGALS3, LMNA, LPIN1, MAB21L1, MARCKS, MBNL2, MBP, MCOLN1, MCTP1, MIA, MNAT1, MPDZ, MTCL1, MXRA5, NCOR2, NEFM, NFATC3,
NFIB, NOTCH2NLA, NR3C1, NYNRIN, OGT, OLFML2B, OSBPL3, OXA1L, PADI2, PAPSS1, PC, PDE4DIP, PDLIM4, PDZK1IP1, PELI1, PEPD, PHIP, PIK3R3, PLAAT3, PLEKHB1, PMEPA1, PNMA2, POLG2, POSTN, PPBP,
PROM1, PTP4A3, PVALB, QPCT, RAB40B, RABGAP1L, RASGRP3, RBM39, RBP4, RELB, RETREG1, RMND5A, RNASE3, RTN3, S100A11, S100P, SCAND1, SCGB2A2, SEL1L3, SERPINA1, SF3B1, SFXN3, SLC12A2, SLC13A3, SLC29A1,
SLC38A6, SLC75A1, SLCO4C1, SLPI, SMAD7, SPATA20, SPOCK1, SPP1, ST6GALNAC2, STAB1, STEAP3, STK26, SULT1C2, SUSD6, TACSTD2, TBCB, TCN1, TFF3, TIMM22, TLR4, TM4SF1, TNFRSF11B, TNFSF10, TP53BP2, TRIM29,
TRPS1, TSKU, TSPAN1, TSPAN6, TSPO, TUFT1, TXLNA, TXNDC9, TXNIP, UAP1, UCHL1, VNN1, VTCN1, ZBTB18, ZBTB38, ZFP36, ZIC1
